Organism: Homo sapiens
Source: Enrichr library LINCS L1000 Chem Pert
Set type: genes differentially expressed after treatment with a drug or compound
Resource: https://clue.io/

Up-regulated or higher (72):
- APOD (apolipoprotein D)
- BTG1 (BTG anti-proliferation factor 1)
- C14orf132 (chromosome 14 open reading frame 132)
- CAMK2N1 (calcium/calmodulin dependent protein kinase II inhibitor 1)
- CCNG2 (cyclin G2)
- CD44 (CD44 molecule (IN blood group))
- CDKN1B (cyclin dependent kinase inhibitor 1B)
- COPS7A (COP9 signalosome subunit 7A)
- EIF4B (eukaryotic translation initiation factor 4B)
- ENPP1 (ectonucleotide pyrophosphatase/phosphodiesterase 1)
- ERBB3 (erb-b2 receptor tyrosine kinase 3)
- FCGBP (Fc gamma binding protein)
- FOXN3 (forkhead box N3)
- FOXO4 (forkhead box O4)
- FXYD3 (FXYD domain containing ion transport regulator 3)
- GADD45B (growth arrest and DNA damage inducible beta)
- GOLGA8A (golgin A8 family member A)
- GPNMB (glycoprotein nmb)
- GPR137B (G protein-coupled receptor 137B)
- GRN (granulin precursor)
- GSDMB (gasdermin B)
- GSN (gelsolin)
- GSTZ1 (glutathione S-transferase zeta 1)
- H2AC25 (H2A clustered histone 25)
- HBP1 (HMG-box transcription factor 1)
- HLA-E (major histocompatibility complex, class I, E)
- HSD17B11 (hydroxysteroid 17-beta dehydrogenase 11)
- HSPA2 (heat shock protein family A (Hsp70) member 2)
- IER5 (immediate early response 5)
- IFI27 (interferon alpha inducible protein 27)
- IGBP1 (immunoglobulin binding protein 1)
- IGF1R (insulin like growth factor 1 receptor)
- IRS2 (insulin receptor substrate 2)
- KCTD3 (potassium channel tetramerization domain containing 3)
- KLHL24 (kelch like family member 24)
- LETMD1 (LETM1 domain containing 1)
- LXN (latexin)
- MAGED2 (MAGE family member D2)
- MARCKSL1 (MARCKS like 1)
- MINDY1 (MINDY lysine 48 deubiquitinase 1)
- MMP7 (matrix metallopeptidase 7)
- MT1E (metallothionein 1E)
- MT1F (metallothionein 1F)
- MT1G (metallothionein 1G)
- MT1H (metallothionein 1H)
- MT1HL1 (metallothionein 1H like 1)
- MT1X (metallothionein 1X)
- MT2A (metallothionein 2A)
- MTUS1 (microtubule associated scaffold protein 1)
- MXI1 (MAX interactor 1, dimerization protein)
- NEAT1 (nuclear paraspeckle assembly transcript 1)
- NOP53 (NOP53 ribosome biogenesis factor)
- NR4A2 (nuclear receptor subfamily 4 group A member 2)
- NUPR1 (nuclear protein 1, transcriptional regulator)
- PABPC3 (poly(A) binding protein cytoplasmic 3)
- PDK4 (pyruvate dehydrogenase kinase 4)
- PIK3IP1 (phosphoinositide-3-kinase interacting protein 1)
- RARRES1 (retinoic acid receptor responder 1)
- RFX5 (regulatory factor X5)
- RNASET2 (ribonuclease T2)
- SAT1 (spermidine/spermine N1-acetyltransferase 1)
- SERPINA3 (serpin family A member 3)
- SERPINF1 (serpin family F member 1)
- SH3BGRL (SH3 domain binding glutamate rich protein like)
- SLC38A1 (solute carrier family 38 member 1)
- SNHG32 (small nucleolar RNA host gene 32)
- TF (transferrin)
- TXNIP (thioredoxin interacting protein)
- UCP2 (uncoupling protein 2)
- VGLL4 (vestigial like family member 4)
- VPS13C (vacuolar protein sorting 13 homolog C)
- WDR45 (WD repeat domain 45)

Down-regulated or lower (58):
ACOT7, BTG3, CD320, CD69, CDC25A, CDC6, CKAP4, CLIC3, COL3A1, COL5A1, DTL, ENO1, EREG, FAH, FAS, FEN1, FKBP14, GINS2, GZMB, HAS2, HAT1, HOPX, HSPB8, HSPH1, IGHM,
IMPA2, LAPTM4B, LMNB1, LPL, LRRN3, MALL, MCM10, MCM5, ME1, MELK, NPR3, ODC1, P3H2, PAICS, PDGFRA, PGK1, PLAC8, POLE2, PSMD14, RAB5IF, RANBP1, RFC2, RRM1, RRM2, SCEL,
SLC7A5, SRGN, SRM, TFRC, TLR4, TUBB2A, TUBG1, UBE2C

Set: LJP005 MCF7 24H-buparlisib-0.37
